BRD-A36074203_-666_MCF7_6.0_h_10.0_um
Homo sapiens, Harmonizome dataset LINCS L1000 CMAP Signatures of Differentially Expressed Genes for Small Molecules

Set type: small molecule perturbation
Association: gene-small molecule associations by differential expression of gene following small molecule perturbation
Measurement: gene expression by L1000 assay

Increased expression (10):
- WNT5A (Wnt family member 5A)
- S100A8 (S100 calcium binding protein A8)
- GRIA2 (glutamate ionotropic receptor AMPA type subunit 2)
- 1060P11.3
- EMX2 (empty spiracles homeobox 2)
- QPCT (glutaminyl-peptide cyclotransferase)
- TOB1 (transducer of ERBB2, 1)
- LOC100505650
- HERPUD1 (homocysteine inducible ER protein with ubiquitin like domain 1)
- HOXB7 (homeobox B7)

Decreased expression (13):
AKAP12, CHRDL1, FPGS, HOMER1, IL6ST, KCNJ16, MT1X, MXRA7, NFIB, NR3C1, PLTP, PTN, ZNF91
